Set: BRD-K67868012_PI-103_PC3_24_h_0.04_um
Species: Homo sapiens
Database: Harmonizome dataset LINCS L1000 CMAP Signatures of Differentially Expressed Genes for Small Molecules
Set type: small molecule perturbation
Association: gene-small molecule associations by differential expression of gene following small molecule perturbation
Measurement: gene expression by L1000 assay

Increased expression (60):
1060P11.3 AGR2 AGTR1 ALDH1A1 ANGPTL2 ARMCX1 ASS1 BEX4 C1R CCN2 CLIC5 COMP CTSK CXCL12 DKK3 DNAJC12 EDEM1 EMP1 FCGBP FEZ1 FRZB FXYD3 GSDMB IGFBP7 KRT19
LEPR LXN LYPD3 MAN1C1 MGP MMP7 MXRA5 MYO1D NID2 NUDT4 PDE4B PDK4 PIK3IP1 PLAU PRUNE2 RARRES1 S100P SESN1 SLC2A10 SLC4A4 SORD SPRY1 ST6GAL1 STOM TCN1
TFF1 TM4SF1 TNFSF10 TRAPPC6A TRIB2 TSPAN1 TSPAN13 TSPAN4 TSPAN8 TXNIP

Decreased expression (28):
ADM, ATP6V1D, BBOX1, BNIP3, CA2, CHI3L1, CKB, DDIT4, EIF2S1, EREG, F3, GLIPR1, GREB1, IL7R, JMJD6, KBTBD11, LRRC17, MAPKAPK3, MATN2, MICAL2, OXTR, PSPH, SFTPB, SLC24A3, SLC47A1,
TLR4, TREM1, WIF1
